BRD-A19500257_geldanamycin_A549_24_h_0.37_um
Homo sapiens, Harmonizome dataset LINCS L1000 CMAP Signatures of Differentially Expressed Genes for Small Molecules

Set type: small molecule perturbation
Association: gene-small molecule associations by differential expression of gene following small molecule perturbation
Measurement: gene expression by L1000 assay

Increased expression (55):
CSF2RB, 1060P11.3, MAGEA4, GATA3, GALC, IL2RB, SIDT2, IL2RA, RARRES1, RUNX3, MAGEA3, S100A7, COCH, XPNPEP1, CTSK, TSPYL5, ADD3, LDHB, DNAJC6, PGF, BIRC3, SNAP25, H2BC5, GAA, CCL5,
GPR171, AGTR1, NELL2, IL32, IGF2BP3, NLRP2, CLU, IFI27, RELB, SYNGR3, NEFH, FAM30A, OPTN, GAGE3, MAGEA6, FXR1, XCL1, SATB1, LRRN3, TM4SF4, DDX3Y, BCL3, KRT17, TNFAIP2, RCAN2,
RAPGEF2, KRT23, CXCL10, EGFL6, ANGPT1

Decreased expression (28):
ODC1, EREG, LCN2, TACSTD2, DUSP6, SPOCK1, SCG5, WNT5A, EIF1AX, KCNN4, ETV1, FOSL1, DKK1, AMIGO2, GALNT6, IER3, TFF1, ZDHHC6, NRP1, SLC7A11, TIAM1, TSPAN8, SCGB2A1, CSTA, ASCL1,
EMP1, CDC25B, CALR
